Perturbed factor: Tet1 (DataSet_11_218)
Species: Mus musculus
Database: KnockTF
Method: differential expression after knockdown or knockout of a transcription factor or cofactor; direction is not given

Most changed genes, in the source's order (200):
Ephx3 C2cd2 Or4c112 Or4c52 1700006A11Rik Ttr Foxa3 Bahcc1 Ppp1r10 Zfp687 Serpina3n Tmem174 Il17c Evpl Adck5 Mrpl3 Usp12 Tas2r120 Kcne2 Npas4 Akr1b1 Or2y16 Pam Thbs4 Gdpd3
Hsd17b13 Pop4 Aqp1 Kcnj13 Otx2 Kl Spry2 Pcdh17 Tmprss11a Clic6 Pgam2 Cpt1b Steap1 Zfp429 Tuba1c Rnase4 Wfdc2 Ldhd Or10p21 Nthl1 Btg2 Krt18 Sostdc1 Calml4 Has1
Rdh5 Ldoc1 Folr1 Mbp Resp18 Stbd1 Cdh15 Or1q1 Fastkd3 Gpr68 Erdr1x Hba-a2 Enpp2 Wdr86 Uqcc6 Or8w1 Gstm5 Or2t6 A430093F15Rik Defb11 Col9a2 Cox8b Zfp712 As3mt Prlr
Dspp Adat2 Gpx8 Sv2c Myh7 Glrx Exosc9 Trh Tmem72 Lbp S100a9 Cox7b2 Serpina1c Popdc3 Mamdc2 Fos Fzd4 Gstz1 Mtrr 2610507I01Rik Kank1 Sdr42e1 Or52e2 Aldoa Gm5797
Hba-a1 Rfesd Dmrt2 Col11a2 Rbbp9 Prim2 1700047E10Rik Fcrl2 Krt23 Acss3 Arc Ang Atad2 Or7g34 Gadd45g Olfm4 Acta1 Pnp2 Rpe65 Ly86 4930429F11Rik Slc2a2 F5 Slc4a5 Crispld1
Vill H2-T5 Xlr3b Oprk1 Patl2 Gabrp Tas2r113 Ptgs1 Srd5a1 Ccl3 Ntmt2 Tssk5 Gpr180 Pilrb1 Ankrd2 Abi3bp Frem1 Or13c7b Nts Zbtb17 Agmat Kazald1 4930519F16Rik B3galt1 Fcer1a
Krt6b Zfp189 Myl4 Rnf39 Fev Myl1 Serpinb8 Ly6g6e Coch Rinl Lypd6b Gm4814 Mfap5 Cox6a2 Hbb-b1 Gtsf1l Anxa2 Perp Hhatl Ang4 Serpina9 1810019D21Rik Or5au1 Stk25 Arhgef16
C1qa Hs3st6 Hbb-b2 Abcc4 Snapc1 Hsfy2 Fbln2 Dtd1 Creb3l3 Greb1l Pisd-ps3 Sgk1 Zfp783 Icam4 Gm3020 Dvl2 Elp3 Or4a78 Eya1 Eps8l2 Msx1 Crhbp 4930571K23Rik Sp6 Fap
